Organism: Homo sapiens
Source: Enrichr library LINCS L1000 Chem Pert Consensus Sigs
Set type: genes differentially expressed after treatment with a drug or compound
Resource: https://maayanlab.cloud/sigcom-lincs/#/Download

Up-regulated or higher (249):
DENND1B, COL1A2, DHCR7, ANGPT1, SLC25A1, NPTN, PHACTR2, MFAP5, TXLNA, SMAGP, PLPP2, POLR2I, TNFSF10, AURKB, SEMA5A, TCAF1, SERINC5, APOA1, BCL2L1, THBS2, MBP, SCD, KLRF1, ACSL1, HMGCS1,
C4BPA, YWHAB, KLK6, NEFM, IL6R, MMP13, CYP2E1, SGPL1, SCGB1D2, AMIGO2, DHCR24, STEAP3, MYBL2, HOPX, AKR1B10, MAGEA3, PDGFRL, ACTN4, CAMK2N1, RALY, MT1E, OPN3, FDFT1, CX3CR1, FGFR4,
CRYBG1, SCARB1, ANXA5, ZBTB35, ADH1B, NPY1R, PEG10, FAXDC2, HERPUD1, SLC34A2, NR2F6, AOC1, SPINK1, SPP1, CLPX, ELOB, RPS5, AACS, CKB, ECI1, DNAJA3, DLC1, MSMO1, SIRT3, TCTA,
MAL, KRT18, VPS4B, PLPP1, TSNAX, NT5DC2, FGG, LITAF, FDPS, ADGRG2, BPGM, NDP, CD320, EPS8, DHRS7, SPRED2, ALDH7A1, BOP1, PLCB1, ID4, SEMA6A, SQLE, NFKBIA, EGR3, FABP1,
TSPAN5, MYLK, FGA, FGFR1, STAR, SLC31A2, SMYD2, MAGT1, REXO2, MOXD1, SIDT2, SKP2, DOCK10, NR2F1, SGCE, HSPB1, TAGLN, PYROXD1, SCNN1A, RNF128, FGB, SNX7, MTF2, RAB3B, MFAP3L,
SLC26A2, CST3, TUBB6, BEX1, AGTR1, VAMP1, LUM, PAX8, DLK1, APOLD1, WT1, SFTPB, SLIT2, CTSH, GRAMD2B, ABCB1, PYGB, ID2, CPM, NDE1, LDB2, PCNA, EYA2, SDC4, RABEP2,
LRRC17, VAV3, ASRGL1, PHLDA2, AQP1, PTN, APOH, INSIG1, MXRA7, ZNF160, CTSB, CPT1A, CCN1, COL6A3, WDR7, GPER1, LOXL1, XYLT1, LY6E, DPP4, SLPI, NEK7, KIF1A, ARFGEF1, MAGEA6,
DNAJC15, CRK, RIPOR2, MT1X, CADM1, TIMP1, FOXG1, SNTB1, SELENOP, C7, PLIN3, SCGB2A1, SEMA3C, COMT, CLEC7A, TMEM97, PCP4, NCALD, APOB, RBM3, PIEZO2, CCDC85B, IGFBP5, SERPINA1, MAGEA12,
KLF6, SLC38A1, CLEC11A, AREG, EMX2, TPM2, CDC42EP3, SCAF11, PON2, RALA, PLCL1, CYB5A, EMP2, GOLGA8A, VPS28, PLCB4, MAZ, RAB29, DPYSL2, KIF3B, ZKSCAN1, RBM47, USP22, TBL1XR1, ORM1,
EIF4G1, CCN2, TXNDC9, GLTP, PLLP, EPHX1, TMX4, TF, BTBD3, PPIE, SECISBP2L, COL6A2, COG7, KCTD5, NPDC1, PLS3, MT1H, ALB, KMT5B, SFTPA2, MGP, PRPS2, FN1, TGFBR3

Down-regulated or lower (246):
ABITRAM ABLIM1 ACKR1 ACKR3 ACOT9 ACSM3 ADCY2 ADM AK2 AK4 ALDH1A3 ALDH6A1 ALOX5 ALOX5AP ALPK3 ANK2 ANXA10 ANXA3 AQP3 AQP9 ARHGDIB ARMC8 ARMCX2 ATP11B ATP1A2
ATP2A3 ATP6V1G1 BACE2 BCAS2 BMP4 BMP6 BMX BZW2 C1QA CAB39 CAPRIN1 CASC3 CBR3 CCL17 CCN5 CCR5 CD40 CD59 CD74 CDC27 CDK14 CDKN2C CDR2L CEACAM8 CEP70
CGGBP1 CHAC1 CHEK2 CHST15 CLC COL18A1 COL4A5 COL4A6 CORO1A COTL1 CPA3 CRABP2 CRISP3 CSF1 CTSG CTSS CXCL1 CXCL10 CXCL11 CXCL14 CXCL6 CXCL8 CXCL9 CYBRD1 DAZAP2
DDIT3 DDX42 DHRS3 DNAJC12 DNMBP EDN1 EFEMP1 EFNB2 ELANE ENO2 ENO3 EPB41L4B ETS2 F2RL1 F3 FAM117A FBP1 FKBP4 FOS FRZB GALNT3 GATM GBP1 GFOD1 GPC4
GPM6A GPM6B GSTT1 HK2 HLA-DQA1 HLA-DRA HNMT HNRNPAB HPGDS HSPA5 HTRA1 ICAM2 IER3 IFI6 IGFBP3 ITGA6 ITGA8 ITGAM ITGB2 ITGB4 IVNS1ABP JMJD6 KANK1 KIAA0753 KRT10
KRT13 KRT5 LAMA3 LAMTOR5 LAP3 LMO2 LPL LRRC32 LTBP1 LTF MAFB MALL MAP7 MAST2 MFAP4 MFSD12 MMP12 MOCOS MPO MSRB2 MTHFD1 MX1 NAT10 NAV2 NCF4
NCK1 NCKAP1L NDUFB5 NES NFE2L1 NIPSNAP1 NMT1 NQO2 NR3C1 NSG1 NUP58 ODC1 OLFM1 OSBPL10 OXA1L PAX6 PCCB PCK2 PDE4B PDIA3 PENK PFKM PFKP PIP5K1A PKIG
PLA2G4A PLAT PNP PODXL POLB PPIC PPP6C PRG2 PRKACB PSMB10 PSMD10 PTGES PTP4A1 PTPRZ1 PYCARD QDPR RAD23B RASIP1 RBP1 REEP5 REG1A RFTN1 RGCC RHOH RNF167
RPA2 RPL10 S100P SAT1 SCG5 SCUBE2 SEC14L2 SERPINE2 SIK1 SLC15A3 SLC25A14 SLC2A5 SLC5A6 SLC7A8 SRC SRGN STAP1 STC2 SUMO3 SVIL SYBU TACSTD2 TBXA2R TCN1 TCTN1
TFF1 TGFBR2 THBD TIE1 TIMP4 TMEM47 TOB1 TPCN1 TPP1 TRAPPC3 UNC13B VAT1 VCAM1 VWF WIPF1 WWTR1 YME1L1 ZFP36 ZFP36L1 ZNF395 ZNF423

Gene list: Etafenone
